Organism: Mus musculus
Source: Enrichr library RNAseq Automatic GEO Signatures Mouse
Set type: genes differentially expressed between conditions of a GEO RNA-seq study

Up-regulated or higher (250):
Fosb, Slc35d1, Acox1, Litaf, Inf2, Furin, Dusp6, Nrgn, Shfl, Tbkbp1, Fads3, Cep170b, Pcgf2, Hacd4, Dusp5, Cdk6, Nfix, Adamts10, Gda, Vmp1, Plekha5, Etv6, Smtn, Ampd2, Mcfd2,
Slc7a6, Lmo2, Erf, Csrp2, Cmtm4, Cish, Tns1, Frmd6, Gclm, Ypel2, Mllt3, Tmem176b, Vwf, Grk3, Mex3a, Niban2, Marveld1, Plk2, Ptpn21, Glipr1, F2r, Csad, Tnfaip2, Abcg2, Adgra3,
Pitpnm1, Gcnt2, Samsn1, Tmem181b-ps, Ifitm1, Trib1, Zswim4, Tubb2a, Rarg, Krt18, Uba7, Cenpt, Ptprs, Znrf1, Csnk1e, Nomo1, Hmces, Tmem176a, Itgav, Septin8, Atp11a, Lmna, Ctla2b, Arih2, Pak1,
Hoxb4, Hexim1, Gata2, Atp10a, Aplp2, Stxbp4, Aopep, Jak3, Itsn1, Rgs1, Nlgn2, Nsmf, Ssh3, Ctsl, Man2a2, Lrrc45, Sbno2, Rufy3, Nfkbiz, Ulk1, Itga3, Ivns1abp, Fosl2, Mapk6, Kit,
Ifrd1, Ern1, Tbc1d8, Tm2d2, Il11ra1, Dot1l, Grina, Tacstd2, Lrp8, Cltb, Syne2, Gramd1a, Saraf, Smim3, Hid1, Tspan3, Cdc42bpb, Adipor2, Clu, Camk2n1, Bmpr2, Mindy1, Wdr13, Apoe, Pygm,
Ccnd1, Git1, Nedd4, Plcb3, E2f7, Ndrg1, Itga5, Pfkfb3, Srpk1, Efna1, Trib3, Prdx6, Tead2, Clstn1, Ppa1, Creg1, Nisch, Selenon, Socs3, Cep250, Dhrs11, Syde1, Smox, Tbxas1, H2-Q5,
Spred1, Slc41a1, Chkb, Stat3, Megf8, Itga6, Gabarapl1, Rab11fip5, Def8, Cd9, Cdk11b, Luzp1, Lrp1, Repin1, Dvl1, Stxbp5, Cpd, H2-Q4, Mtcl2, Klf10, Stk25, Nr4a3, Nr4a1, Ifitm2, Gabbr1,
Itpripl2, Ctla2a, Arhgap32, Tgtp2, Ifitm3, Plxnb2, Mafg, Abhd4, Zfp532, Neo1, Art4, Ripor1, Dnmt3b, Dock6, Bex3, Glul, Fchsd1, Mapk8ip3, Tgtp1, Anks1, Txnrd1, Maff, Smyd2, Myb, Vegfa,
Isca1, Pear1, Mfsd6, Igf1r, Prkar2b, Mtss2, Vdr, Iigp1, Jun, Arhgap31, Atp2b4, Skil, Emb, Ninj1, Vasn, Aldh1a1, Mmp14, Tex2, Cttn, Paf1, Plscr1, Cd93, Angpt1, Gcnt1, Spns2,
Adgrl2, Sord, Igtp, Tsc22d1, Zfp598, Zfp773, AC149090.1, Ldhd, Muc13, Epha2, Thra, H1f0, Hk2, Dgat1, Tnfrsf1a, Ca2, Tnfrsf12a, Fbxo9, H2-Q7, Maged1, Cuedc1, Abcb1b, Snrnp70, Ptpn12, Tgfbr3

Down-regulated or lower (250):
4930523C07Rik 5031439G07Rik 9930111J21Rik1 9930111J21Rik2 Ablim1 Acp5 Acss1 Add3 AI467606 AIM1 Ankfy1 Ankrd44 Ap3m2 Arel1 Arhgap17 Arhgap25 Arhgap26 Arhgef18 Arid3b Arl5c Arpc5l Atf6 Atf7ip Bach2 Bend5
Bicral Birc3 Blnk Bmf Bmp2k Btk Calhm2 Cblb Cd247 Cd7 Cd79b Cd83 Cd8a Cdc42se2 Cept1 Chd9 Chst3 Ciita Cmah Cnn3 Cpm Csk Cxcr5 Cyth1 Cr2
Dennd4b Dgkd Dnase1l3 Dock8 Dtx1 Dusp7 Ebf1 Eeig1 Eif2ak3 Ephx1 Ero1b Ets1 Faah Faf2 Fam111a Fam169b Fam3c Fcer2a Fchsd2 Fgd2 Fgd6 Filip1l Fli1 Foxo1 Foxp1
Gbf1 Gga2 Ggta1 Gimap1 Gimap3 Gimap4 Gimap5 Gimap6 Gng2 Gpr18 Gramd2b Grap Gvin3 H2-Aa H2-Ab1 H2-Eb1 H2-Oa H2-Ob Hbb-bs Helz2 Hhex Hsh2d Icosl Ifi213 Ifi27l2a
Ifi30 Ikzf1 Il10ra Il16 Inpp5f Ints4 Iqgap1 Irf4 Irf5 Irf8 Itgb7 Itpr2 Itpr3 Jade2 Jakmip1 Jchain Kbtbd11 Kdm4a Klf2 Kmo Lax1 Lbh Lck Lgmn Lpcat1
Lpxn Lrrc61 Lynx1 Man1a Map3k1 Map4k1 Mapk11 Marchf1 Mideas Mif4gd Mob3a Mrgpre Ms4a6b Msn Mtmr4 Mtss1 Mylip Myo1e Ncoa3 Nedd9 Nemp2 Nfatc1 Nfatc3 Niban3 Notch2
Cnp Tec Nrros Nxpe3 Osbpl5 P2ry10 Pag1 Pdlim2 Pik3c2b Pik3cd Pik3cg Pik3r5 Pip4k2a Pkp3 Plekhm3 Pml Pold4 Pou2f2 Ppp1r10 Ppp3ca Ppp3cc Prag1 Prkd2 Prr5 Ptpn22
Ptprc Pxdc1 Pxk Rabgap1l Ralgps2 Rasa3 Rasgef1b Rasgrp1 Rel Rere Rhoa Rhobtb2 Rhoh Rassf4 Ripor2 Rnf144a Rnf157 Rras2 Rubcn Samhd1 Sbk1 Scd1 Scml4 Sema4b Sema4d
Serp1 Serpini1 Sfn Sh2d3c Shisa5 Skap1 Slamf7 Slc12a6 Slc9a7 Slfn5 Smim14 Snap29 Snn Snx2 Snx29 Snx30 Snx9 Sp100 Spib St8sia4 Stk10 Stt3b Swap70 Syk Tagap
Tbc1d14 Tcf7 Tgfbr2 Thy1 Tk2 Tmem134 Tmem154 Tmem243 Tnfrsf13c Tor4a Traf5 Tram1 Trim34a Trim59 Trim7 Tsc22d3 Txndc16 Ublcp1 Uvrag Vav2 Wdfy4 Wipf1 Xylt1 Zfp831 Zscan20

Gene list: Novo Dna Methyltransferases Hematopoietic GSE50775 3
Study: GSE50775
